Organism: Homo sapiens
Source: Enrichr library LINCS L1000 Chem Pert
Set type: genes differentially expressed after treatment with a drug or compound
Resource: https://clue.io/

Up-regulated or higher (43):
- PNLIPRP2 (pancreatic lipase related protein 2 (gene/pseudogene))
- NPBWR2 (neuropeptides B and W receptor 2)
- DYSF (dysferlin)
- RARB (retinoic acid receptor beta)
- ASMTL (acetylserotonin O-methyltransferase like)
- EPHB2 (EPH receptor B2)
- ARID3B (AT-rich interaction domain 3B)
- GYG2 (glycogenin 2)
- P4HA2 (prolyl 4-hydroxylase subunit alpha 2)
- ATRX (ATRX chromatin remodeler)
- KRT8P12 (keratin 8 pseudogene 12)
- ERAP1 (endoplasmic reticulum aminopeptidase 1)
- SH3BP5 (SH3 domain binding protein 5)
- ST3GAL6 (ST3 beta-galactoside alpha-2,3-sialyltransferase 6)
- ARHGAP28 (Rho GTPase activating protein 28)
- NRG1 (neuregulin 1)
- NR2F6 (nuclear receptor subfamily 2 group F member 6)
- DOCK9 (dedicator of cytokinesis 9)
- PMPCA (peptidase, mitochondrial processing subunit alpha)
- INTS3 (integrator complex subunit 3)
- ANAPC5 (anaphase promoting complex subunit 5)
- PMP22 (peripheral myelin protein 22)
- CCL5 (C-C motif chemokine ligand 5)
- C5 (complement C5)
- CEP104 (centrosomal protein 104)
- PSMB10 (proteasome 20S subunit beta 10)
- ELF5 (E74 like ETS transcription factor 5)
- GNL3L (G protein nucleolar 3 like)
- AAGAB (alpha and gamma adaptin binding protein)
- CTRB2 (chymotrypsinogen B2)
- RPN1 (ribophorin I)
- APOE (apolipoprotein E)
- BAIAP2 (BAR/IMD domain containing adaptor protein 2)
- RAE1 (ribonucleic acid export 1)
- CCND2 (cyclin D2)
- MAST2 (microtubule associated serine/threonine kinase 2)
- DR1 (down-regulator of transcription 1)
- PSMD4 (proteasome 26S subunit ubiquitin receptor, non-ATPase 4)
- BAZ2A (bromodomain adjacent to zinc finger domain 2A)
- GZMK (granzyme K)
- CYP2R1 (cytochrome P450 family 2 subfamily R member 1)
- TPI1 (triosephosphate isomerase 1)
- EIF4E2 (eukaryotic translation initiation factor 4E family member 2)

Down-regulated or lower (51):
- LSR (lipolysis stimulated lipoprotein receptor)
- PRAMEF11 (PRAME family member 11)
- DLEC1 (DLEC1 cilia and flagella associated protein)
- ACTB (actin beta)
- FGF14 (fibroblast growth factor 14)
- PLXNA1 (plexin A1)
- DPYD (dihydropyrimidine dehydrogenase)
- ADAMTS7 (ADAM metallopeptidase with thrombospondin type 1 motif 7)
- MYL9 (myosin light chain 9)
- CARD10 (caspase recruitment domain family member 10)
- NRP1 (neuropilin 1)
- CHN2 (chimerin 2)
- DUSP3 (dual specificity phosphatase 3)
- TADA3 (transcriptional adaptor 3)
- NR4A3 (nuclear receptor subfamily 4 group A member 3)
- FLJ42627 (uncharacterized LOC645644)
- RPA1 (replication protein A1)
- NPEPL1 (aminopeptidase like 1)
- IL16 (interleukin 16)
- DRD1 (dopamine receptor D1)
- BLK (BLK proto-oncogene, Src family tyrosine kinase)
- NPTN (neuroplastin)
- ZNF862 (zinc finger protein 862)
- PPIA (peptidylprolyl isomerase A)
- NPTX1 (neuronal pentraxin 1)
- CD33 (CD33 molecule)
- IL17RC (interleukin 17 receptor C)
- DNASE2 (deoxyribonuclease 2, lysosomal)
- KCNA2 (potassium voltage-gated channel subfamily A member 2)
- SLC27A3 (solute carrier family 27 member 3)
- ITCH (itchy E3 ubiquitin protein ligase)
- FASTKD1 (FASTK mitochondrial RNA regulator 1)
- GRK6 (G protein-coupled receptor kinase 6)
- CD7 (CD7 molecule)
- PPFIBP2 (PPFIB scaffold protein 2)
- INVS (inversin)
- CES3 (carboxylesterase 3)
- TRPM3 (transient receptor potential cation channel subfamily M member 3)
- CCPG1 (cell cycle progression 1)
- RREB1 (ras responsive element binding protein 1)
- GSTZ1 (glutathione S-transferase zeta 1)
- ITSN1 (intersectin 1)
- PSMD10 (proteasome 26S subunit, non-ATPase 10)
- REEP4 (receptor accessory protein 4)
- ASS1 (argininosuccinate synthase 1)
- AGXT (alanine--glyoxylate aminotransferase)
- SSTR3 (somatostatin receptor 3)
- RPL18 (ribosomal protein L18)
- ABCF3 (ATP binding cassette subfamily F member 3)
- CDT1 (chromatin licensing and DNA replication factor 1)
- RNF34 (ring finger protein 34)

Gene list: CPC015 A549 24H-sildenafil citrate-10.0
